# NPIPA5

Organism: Homo sapiens
Source: CM4AI KOLF21J CRISPRi Gene Perturbation Atlas, Harmonizome

Up-regulated genes (262):
GPBAR1 IRF7 HPGDS MEP1B TMPRSS11E OR2A25 ABCA12 BBS5 SULT1C2 ACOT12 MYOT CCDC183 IL16 KIF2A MYL3 KCNJ9 AHRR TIMD4 KCTD16 NT5C1B IRGM RAP1GAP2 GRAP C7 STK4
ZSCAN26 ATOH7 ZFP2 RNF39 MST1R ROR1 TFAP2E F7 C1QTNF2 YIPF7 TENT5C ZFP92 ARHGEF38 NIPSNAP3B TEX12 CERCAM PLN SLC10A4 MBOAT4 LHX2 ALKAL1 CAMK2D KLF1 TUBB2B COL19A1
IL5RA TAC3 SMTNL2 ZNF285 MROH8 DLGAP3 DNAJB4 TEX52 ZNF449 PIRT GALNT16 CYP2C8 HTR1E ATP10B CACNA1F NCALD PPIB PLAC8 PRODH PROZ HMGCLL1 GLI1 TENT5D PRSS36 FCER1G
HAGH SHISA8 LMOD3 PCGF1 SLC7A10 STYXL2 HSD3B2 APBB1IP CFAP100 GPR3 GPM6B MCMDC2 PRICKLE4 GDPGP1 CHST9 ENTPD3 RELN GH2 TACSTD2 PRF1 IL31RA CYP2E1 CROCC CCR3 CXCL1
NRG2 RIC3 OR2A42 CLC LRRC56 ZC3H12A ERVV-1 NAT2 NGB GSTM3 SMG1 OR56A3 DNAAF19 DCLK3 KLRF1 ENTPD2 C22orf42 DUSP8 APOBEC2 OR10AG1 FANK1 CACNG6 DRICH1 TMEM255A TRPA1
IKZF3 LARGE1 TRIM38 EOLA1 COPB1 SOX30 TREML1 ZNF446 PCDHGA11 MAP3K6 PYGO1 AIFM2 ARHGEF7 ASB12 ZBTB22 NBPF20 C4orf50 PROB1 ANKFN1 CD248 TSKS AP5S1 MPPED1 SLC12A1 PEAR1
SLC22A8 TMEM233 ARC SLC16A8 BCL6B KCNJ14 TBX6 ATP2A1 PTPRR GNMT FOLR2 IQCN CALML4 NRG4 CNTN3 HSD17B13 GCGR TRAPPC9 TRPM2 ABCC9 CMKLR1 MEI1 PATE2 CFAP53 DCLRE1B
PCDHGB5 PTGER2 IRX1 HPX CPHXL NOL9 AQP5 TRIM47 SDC4 ATP13A2 NPSR1 THSD8 MGAM2 ACADL CLTRN CXCR5 PKP3 KRTAP5-11 WNT9A CDC20B FBLL1 CD24 TBC1D8B SPDYE2B RAMACL
DUOXA1 STAC3 ENOSF1 C1orf53 SYPL1 TTC22 LMNA SAMD10 SKAP2 ALX3 IGLON5 MUC16 SHC4 DDHD2 TNFAIP3 RASD2 SOX21 AP1M1 SLBP SYNDIG1L FGF20 LYG2 ADGRL2 SUSD5 LOC122526780
CCIN BLOC1S3 PGAM2 C19orf85 GPR12 RGP1 NFKB2 GAL3ST4 IRF5 C19orf84 SLC6A1 SOX15 TMEM14B CETP MYH3 PRRG2 JUP FBLN7 BCL2L15 MAX MAPRE2 HAP1 GDF9 HLA-DPA1 FBXO41
ISL2 C14orf39 WFDC8 KDM4C CYP39A1 RRAS2 PDZD9 VWA3A SPATA32 ALG10 ITGB1BP2 FAM78A
